# CPC014 HA1E 6H-hy-50878-10.0

Organism: Homo sapiens
Source: Enrichr library LINCS L1000 Chem Pert
Set type: genes differentially expressed after treatment with a drug or compound
Resource: https://clue.io/

Up-regulated or higher (94):
- ABCA4 (ATP binding cassette subfamily A member 4)
- ABI2 (abl interactor 2)
- ADAM22 (ADAM metallopeptidase domain 22)
- ADAP1 (ArfGAP with dual PH domains 1)
- ADRA1A (adrenoceptor alpha 1A)
- ADRA2C (adrenoceptor alpha 2C)
- AFF1 (ALF transcription elongation factor 1)
- AGL (amylo-alpha-1,6-glucosidase and 4-alpha-glucanotransferase)
- AK2 (adenylate kinase 2)
- ANKRD10 (ankyrin repeat domain 10)
- ATP2A3 (ATPase sarcoplasmic/endoplasmic reticulum Ca2+ transporting 3)
- ATXN2L (ataxin 2 like)
- BAIAP2 (BAR/IMD domain containing adaptor protein 2)
- BARX1 (BARX homeobox 1)
- BMP5 (bone morphogenetic protein 5)
- C5 (complement C5)
- CAPN10 (calpain 10)
- CAPRIN1 (cell cycle associated protein 1)
- CCKBR (cholecystokinin B receptor)
- CDC25A (cell division cycle 25A)
- CEND1 (cell cycle exit and neuronal differentiation 1)
- CEP170 (centrosomal protein 170)
- CEP57 (centrosomal protein 57)
- CLIP1 (CAP-Gly domain containing linker protein 1)
- CLN8 (CLN8 transmembrane ER and ERGIC protein)
- CLPX (caseinolytic mitochondrial matrix peptidase chaperone subunit X)
- CMAS (cytidine monophosphate N-acetylneuraminic acid synthetase)
- COPS7A (COP9 signalosome subunit 7A)
- CPD (carboxypeptidase D)
- CSNK2A1 (casein kinase 2 alpha 1)
- CTF1 (cardiotrophin 1)
- CXCR4 (C-X-C motif chemokine receptor 4)
- DIPK1A (divergent protein kinase domain 1A)
- DIPK2B (divergent protein kinase domain 2B)
- DNAJA4 (DnaJ heat shock protein family (Hsp40) member A4)
- DNAJC15 (DnaJ heat shock protein family (Hsp40) member C15)
- DNMT1 (DNA methyltransferase 1)
- EPHA3 (EPH receptor A3)
- ESM1 (endothelial cell specific molecule 1)
- ESR1 (estrogen receptor 1)
- FAM234B (family with sequence similarity 234 member B)
- FLJ42627 (uncharacterized LOC645644)
- FRMPD1 (FERM and PDZ domain containing 1)
- FSCN1 (fascin actin-bundling protein 1)
- HUNK (hormonally up-regulated Neu-associated kinase)
- HUS1 (HUS1 checkpoint clamp component)
- HUWE1 (HECT, UBA and WWE domain containing E3 ubiquitin protein ligase 1)
- IGHM (immunoglobulin heavy constant mu)
- IL16 (interleukin 16)
- ITCH (itchy E3 ubiquitin protein ligase)
- KDM5B (lysine demethylase 5B)
- KIF22 (kinesin family member 22)
- LSM14A (LSM14A mRNA processing body assembly factor)
- MARS1 (methionyl-tRNA synthetase 1)
- MIS18A (MIS18 kinetochore protein A)
- MLEC (malectin)
- MPZL1 (myelin protein zero like 1)
- NAXD (NAD(P)HX dehydratase)
- NOTCH1 (notch receptor 1)
- NPEPL1 (aminopeptidase like 1)
- NR0B1 (nuclear receptor subfamily 0 group B member 1)
- NR0B2 (nuclear receptor subfamily 0 group B member 2)
- NR4A2 (nuclear receptor subfamily 4 group A member 2)
- NRXN2 (neurexin 2)
- NTRK1 (neurotrophic receptor tyrosine kinase 1)
- NTRK2 (neurotrophic receptor tyrosine kinase 2)
- PAGR1 (PAXIP1 associated glutamate rich protein 1)
- PAH (phenylalanine hydroxylase)
- PCNA (proliferating cell nuclear antigen)
- PHKA1 (phosphorylase kinase regulatory subunit alpha 1)
- PLCE1 (phospholipase C epsilon 1)
- POU3F2 (POU class 3 homeobox 2)
- PRDM5 (PR/SET domain 5)
- PRDM9 (PR/SET domain 9)
- PREPL (prolyl endopeptidase like)
- PTK2B (protein tyrosine kinase 2 beta)
- PTMA (prothymosin alpha)
- PTPN6 (protein tyrosine phosphatase non-receptor type 6)
- REEP4 (receptor accessory protein 4)
- RPA1 (replication protein A1)
- RREB1 (ras responsive element binding protein 1)
- RTN3 (reticulon 3)
- SEC63 (SEC63 protein translocation regulator)
- SERPINB13 (serpin family B member 13)
- SOX11 (SRY-box transcription factor 11)
- TAX1BP1 (Tax1 binding protein 1)
- TBC1D1 (TBC1 domain family member 1)
- TCP10L (t-complex 10 like)
- USP15 (ubiquitin specific peptidase 15)
- VAPB (VAMP associated protein B and C)
- WFDC8 (WAP four-disulfide core domain 8)
- ZNF451 (zinc finger protein 451)
- ZNF821 (zinc finger protein 821)
- ZNF83 (zinc finger protein 83)

Down-regulated or lower (132):
- ATG4A (autophagy related 4A cysteine peptidase)
- NRG1 (neuregulin 1)
- LINC01565 (long independently transcribed non-coding RNA 1565)
- ACKR2 (atypical chemokine receptor 2)
- MISP (mitotic spindle positioning)
- ARFIP2 (ARF interacting protein 2)
- BBS7 (Bardet-Biedl syndrome 7)
- EML3 (EMAP like 3)
- RTN2 (reticulon 2)
- HOMER2 (homer scaffold protein 2)
- ABHD6 (abhydrolase domain containing 6, acylglycerol lipase)
- AGBL5 (AGBL carboxypeptidase 5)
- C2 (complement C2)
- CEP164 (centrosomal protein 164)
- CPLANE1 (ciliogenesis and planar polarity effector complex subunit 1)
- AXIN1 (axin 1)
- INO80B (INO80 complex subunit B)
- C11orf71 (chromosome 11 open reading frame 71)
- MEST (mesoderm specific transcript)
- CDK1 (cyclin dependent kinase 1)
- CCDC59 (coiled-coil domain containing 59)
- ESRRG (estrogen related receptor gamma)
- ACOT7 (acyl-CoA thioesterase 7)
- GTPBP1 (GTP binding protein 1)
- CUEDC1 (CUE domain containing 1)
- HFE (homeostatic iron regulator)
- PRCP (prolylcarboxypeptidase)
- ABCC6 (ATP binding cassette subfamily C member 6)
- PPARG (peroxisome proliferator activated receptor gamma)
- ACADL (acyl-CoA dehydrogenase long chain)
- ISL1 (ISL LIM homeobox 1)
- RSRP1 (arginine and serine rich protein 1)
- ADCY2 (adenylate cyclase 2)
- CD24 (CD24 molecule)
- HTR3A (5-hydroxytryptamine receptor 3A)
- SLITRK2 (SLIT and NTRK like family member 2)
- EGOT (eosinophil granule ontogeny transcript)
- ACO2 (aconitase 2)
- CYB5R2 (cytochrome b5 reductase 2)
- BID (BH3 interacting domain death agonist)
- ATP2A3 (ATPase sarcoplasmic/endoplasmic reticulum Ca2+ transporting 3)
- DCP1A (decapping mRNA 1A)
- HSD17B12 (hydroxysteroid 17-beta dehydrogenase 12)
- ANG (angiogenin)
- GPRASP3 (G protein-coupled receptor associated sorting protein family member 3)
- PRKAR1B (protein kinase cAMP-dependent type I regulatory subunit beta)
- EVA1B (eva-1 homolog B)
- ARIH1 (ariadne RBR E3 ubiquitin protein ligase 1)
- ANKRA2 (ankyrin repeat family A member 2)
- AMMECR1 (AMMECR nuclear protein 1)
- EXOC1 (exocyst complex component 1)
- ATF7IP (activating transcription factor 7 interacting protein)
- ABHD5 (abhydrolase domain containing 5, lysophosphatidic acid acyltransferase)
- ARHGAP25 (Rho GTPase activating protein 25)
- CTSV (cathepsin V)
- HTRA1 (HtrA serine peptidase 1)
- CCNI (cyclin I)
- ACKR4 (atypical chemokine receptor 4)
- CPNE6 (copine 6)
- ESYT1 (extended synaptotagmin 1)
- ERCC8 (ERCC excision repair 8, CSA ubiquitin ligase complex subunit)
- HESX1 (HESX homeobox 1)
- BRD4 (bromodomain containing 4)
- TEX264 (testis expressed 264, ER-phagy receptor)
- TRAM2 (translocation associated membrane protein 2)
- EMC9 (ER membrane protein complex subunit 9)
- SKP1 (S-phase kinase associated protein 1)
- CEP85 (centrosomal protein 85)
- HLA-DMA (major histocompatibility complex, class II, DM alpha)
- MELK (maternal embryonic leucine zipper kinase)
- GALE (UDP-galactose-4-epimerase)
- CYTL1 (cytokine like 1)
- DLK2 (delta like non-canonical Notch ligand 2)
- CREB1 (cAMP responsive element binding protein 1)
- IL1B (interleukin 1 beta)
- CHD7 (chromodomain helicase DNA binding protein 7)
- ARL4C (ARF like GTPase 4C)
- CCDC33 (coiled-coil domain containing 33)
- PRKACA (protein kinase cAMP-activated catalytic subunit alpha)
- EPS8L1 (EPS8 signaling adaptor L1)
- FEV (FEV transcription factor, ETS family member)
- ACYP2 (acylphosphatase 2)
- HLA-DRA (major histocompatibility complex, class II, DR alpha)
- CACNA1I (calcium voltage-gated channel subunit alpha1 I)
- CTTN (cortactin)
- PHKG2 (phosphorylase kinase catalytic subunit gamma 2)
- BAX (BCL2 associated X, apoptosis regulator)
- UFM1 (ubiquitin fold modifier 1)
- FPGS (folylpolyglutamate synthase)
- CETN2 (centrin 2)
- CCL5 (C-C motif chemokine ligand 5)
- PPP1R17 (protein phosphatase 1 regulatory subunit 17)
- RNMT (RNA guanine-7 methyltransferase)
- EHMT1 (euchromatic histone lysine methyltransferase 1)
- SMNDC1 (survival motor neuron domain containing 1)
- CAPN1 (calpain 1)
- DNAJC12 (DnaJ heat shock protein family (Hsp40) member C12)
- TRAPPC13 (trafficking protein particle complex subunit 13)
- ADM (adrenomedullin)
- CLUL1 (clusterin like 1)
- NR1H2 (nuclear receptor subfamily 1 group H member 2)
- GRTP1 (growth hormone regulated TBC protein 1)
- GNA11 (G protein subunit alpha 11)
- GJB3 (gap junction protein beta 3)
- DOCK9 (dedicator of cytokinesis 9)
- HADHB (hydroxyacyl-CoA dehydrogenase trifunctional multienzyme complex subunit beta)
- CENPC (centromere protein C)
- DOCK6 (dedicator of cytokinesis 6)
- NUP188 (nucleoporin 188)
- BLOC1S1 (biogenesis of lysosomal organelles complex 1 subunit 1)
- EGR1 (early growth response 1)
- ABCC8 (ATP binding cassette subfamily C member 8)
- BABAM2 (BRISC and BRCA1 A complex member 2)
- NOSIP (nitric oxide synthase interacting protein)
- CHL1 (cell adhesion molecule L1 like)
- GYG2 (glycogenin 2)
- FAM135A (family with sequence similarity 135 member A)
- WNT6 (Wnt family member 6)
- CREM (cAMP responsive element modulator)
- EHD3 (EH domain containing 3)
- CACNB1 (calcium voltage-gated channel auxiliary subunit beta 1)
- BIRC3 (baculoviral IAP repeat containing 3)
- ACSBG1 (acyl-CoA synthetase bubblegum family member 1)
- PTPN1 (protein tyrosine phosphatase non-receptor type 1)
- PSMD9 (proteasome 26S subunit, non-ATPase 9)
- CARTPT (CART prepropeptide)
- AOX1 (aldehyde oxidase 1)
- EIF2B3 (eukaryotic translation initiation factor 2B subunit gamma)
- FOXJ1 (forkhead box J1)
- REX1BD (required for excision 1-B domain containing)
- ARHGAP15 (Rho GTPase activating protein 15)
- DDR1 (discoidin domain receptor tyrosine kinase 1)
